# Cyclosporin A_CFPAC-1

Organism: Homo sapiens
Source: Harmonizome dataset Tahoe Therapeutics Tahoe 100M Perturbation Atlas
Set type: drug perturbation
Association: gene-drug perturbation associations by differential expression of gene following drug perturbation
Measurement: gene expression by RNA-seq

Cyclosporin A perturbation in CFPAC-1 cell line (Tahoe Therapeutics)

Increased expression (100):
- MYH9 (myosin heavy chain 9)
- LAMB3 (laminin subunit beta 3)
- VEGFA (vascular endothelial growth factor A)
- NDRG1 (N-myc downstream regulated 1)
- PLAU (plasminogen activator, urokinase)
- SPTBN1 (spectrin beta, non-erythrocytic 1)
- FLNB (filamin B)
- PLEC (plectin)
- APP (amyloid beta precursor protein)
- LAMC2 (laminin subunit gamma 2)
- ANKRD11 (ankyrin repeat domain 11)
- TNIP1 (TNFAIP3 interacting protein 1)
- SAMD4A (sterile alpha motif domain containing 4A)
- PABPC1 (poly(A) binding protein cytoplasmic 1)
- EEF2 (eukaryotic translation elongation factor 2)
- MAP4K4 (mitogen-activated protein kinase kinase kinase kinase 4)
- ANXA2 (annexin A2)
- SPAG9 (sperm associated antigen 9)
- SMAD3 (SMAD family member 3)
- EIF1 (eukaryotic translation initiation factor 1)
- ACTG1 (actin gamma 1)
- AHNAK2 (AHNAK nucleoprotein 2)
- P4HB (prolyl 4-hydroxylase subunit beta)
- TRIO (trio Rho guanine nucleotide exchange factor)
- CCNY (cyclin Y)
- GRB10 (growth factor receptor bound protein 10)
- FAM13A (family with sequence similarity 13 member A)
- TMSB4X (thymosin beta 4 X-linked)
- HNRNPA1 (heterogeneous nuclear ribonucleoprotein A1)
- BACE2 (beta-secretase 2)
- CALR (calreticulin)
- DTNA (dystrobrevin alpha)
- PPP1R15A (protein phosphatase 1 regulatory subunit 15A)
- HUWE1 (HECT, UBA and WWE domain containing E3 ubiquitin protein ligase 1)
- BHLHE40 (basic helix-loop-helix family member e40)
- HSP90B1 (heat shock protein 90 beta family member 1)
- PPARD (peroxisome proliferator activated receptor delta)
- FLNA (filamin A)
- SLC2A1 (solute carrier family 2 member 1)
- LOC112694756 (uncharaterized LOC112694756)
- MACF1 (microtubule actin crosslinking factor 1)
- KRT8 (keratin 8)
- WSB1 (WD repeat and SOCS box containing 1)
- RBPJ (recombination signal binding protein for immunoglobulin kappa J region)
- CANX (calnexin)
- RBM39 (RNA binding motif protein 39)
- EZR (ezrin)
- KLF6 (KLF transcription factor 6)
- OGA (O-GlcNAcase)
- PFKFB3 (6-phosphofructo-2-kinase/fructose-2,6-biphosphatase 3)
- CTNND1 (catenin delta 1)
- APLP2 (amyloid beta precursor like protein 2)
- DYNC1H1 (dynein cytoplasmic 1 heavy chain 1)
- RAB1A (RAB1A, member RAS oncogene family)
- JUP (junction plakoglobin)
- AKAP13 (A-kinase anchoring protein 13)
- HPCAL1 (hippocalcin like 1)
- RACK1 (receptor for activated C kinase 1)
- COPA (coat protein complex I subunit alpha)
- G0S2 (G0/G1 switch 2)
- MYO5B (myosin VB)
- TSC22D2 (TSC22 domain family member 2)
- DDIT4 (DNA damage inducible transcript 4)
- HSPA8 (heat shock protein family A (Hsp70) member 8)
- NPEPPS (aminopeptidase puromycin sensitive)
- SEMA4B (semaphorin 4B)
- KANSL1 (KAT8 regulatory NSL complex subunit 1)
- F3 (coagulation factor III, tissue factor)
- PGK1 (phosphoglycerate kinase 1)
- UBE2H (ubiquitin conjugating enzyme E2 H)
- PDIA3 (protein disulfide isomerase family A member 3)
- PTTG1IP (PTTG1 interacting protein)
- KRT18 (keratin 18)
- HELZ (helicase with zinc finger)
- CSNK1A1 (casein kinase 1 alpha 1)
- IGFBP3 (insulin like growth factor binding protein 3)
- FHIP1A (FHF complex subunit HOOK interacting protein 1A)
- SF3B1 (splicing factor 3b subunit 1)
- ARRDC3 (arrestin domain containing 3)
- DHX15 (DEAH-box helicase 15)
- ANXA1 (annexin A1)
- MED15 (mediator complex subunit 15)
- ELL2 (elongation factor for RNA polymerase II 2)
- PRRC2C (proline rich coiled-coil 2C)
- UBA6 (ubiquitin like modifier activating enzyme 6)
- FOSL1 (FOS like 1, AP-1 transcription factor subunit)
- HSPG2 (heparan sulfate proteoglycan 2)
- LASP1 (LIM and SH3 protein 1)
- WAC (WW domain containing adaptor with coiled-coil)
- PICALM (phosphatidylinositol binding clathrin assembly protein)
- PIP4K2A (phosphatidylinositol-5-phosphate 4-kinase type 2 alpha)
- SFTPA2 (surfactant protein A2)
- NFKBIA (NFKB inhibitor alpha)
- JUN (Jun proto-oncogene, AP-1 transcription factor subunit)
- RAB8B (RAB8B, member RAS oncogene family)
- FUS (FUS DNA/RNA binding protein)
- MCL1 (MCL1 apoptosis regulator, BCL2 family member)
- ACTN1 (actinin alpha 1)
- CEP250 (centrosomal protein 250)
- P4HA1 (prolyl 4-hydroxylase subunit alpha 1)

Decreased expression (100):
MMP7, ERO1A, GAPDH, MT2A, CP, CD55, IFI27, EFNA5, ATP1B1, PARP14, COXFA4L3, SYNE2, STAT1, TPT1, SERPINA1, PITPNC1, PDE4D, IFIT3, HSPA5, IFI6, ZBTB20, MX1, APOL1, TMSB10, ISG15,
PCDH7, HMGA1, BLZF1, IFI16, HSP90AA1, RPLP1, TOP2A, IFITM1, S100A6, RPS2, MX2, LCN2, IFIT2, CDCP1, OSMR, SAMD9, DDX60L, IFITM3, NRG3, MAML2, BRIP1, PLAT, CSTB, GCC2, RAD51B,
RPS6, LY6E, SERPINB1, PMP22, SLC38A1, MBNL1, S100A11, SLC6A14, SGPP2, SLC12A2, DSTN, TAPBP, RPS24, IRF2BP2, BICC1, DDX60, FTL, DSG2, NABP1, ITGA1, GLIS3, RIGI, EIF2AK2, SLC4A4, ADAM28,
IFIH1, CNRIP1, TNFRSF6B, SP100, TMC5, RABGAP1L, RPS19, RSAD2, NUCKS1, ANTXR2, BMPR2, DPYD, NFE2L2, RPL19, RPS29, UTRN, IRAK3, XAF1, RNF213, EHBP1, VCAN, MBD5, IFI44L, IFI44, NRP1
